Organism: Homo sapiens
Source: Enrichr library RummaGEO DrugPerturbations 2025
Set type: genes differentially expressed after treatment with a drug or compound
Resource: https://rummageo.com/

Up-regulated or higher (587):
OTULIN, GPATCH2L, EML4, TBL3, KMT5A, LRRC61, KLHL26, MIA3, KDM5B, KLK1, ZNF397, KIF3C, SLC5A6, ENAH, GTF3C5, TOE1, ERO1A, DHX30, BLOC1S3, DDN, ORC6, CNTN1, KIF23, MAPRE2, IRF3,
RBBP5, GATA2, SIPA1, ETV4, SLC25A37, JPH1, NUP153, RANGAP1, BMP2, RGS16, ZNF200, EZH2, PIK3R3, ACOT1, NCAPG, NASP, NCAPH2, SETD7, NKRF, CCSAP, STBD1, PTGS1, MCM4, USP53, RASL11B,
TNFAIP8L2-SCNM1, TYMS, FZD7, DMRT2, ICE1, USP14, SWAP70, MAFB, PPARG, MSANTD3-TMEFF1, TMED8, VCP, CHSY3, MTARC1, CTHRC1, DNA2, DFFA, YTHDF1, DNAJC5, WDR26, ETV5, PALM2AKAP2, ARHGEF19, CDCA2, RAMP1,
PNMA1, FARP2, DPF2, RMND5A, THOC1, PMEPA1, GMPR, VAX1, NEMP1, CEP85, RHOF, FSTL1, NKX1-2, MPP2, CYP26B1, FGF19, NFKBIZ, PWWP2A, ADH1C, TOP2A, DPPA2, MTCH1, TOB2, KIAA0930, MARCKSL1,
BIRC3, STIL, TPRA1, NADSYN1, ALDH1A3, ASF1B, ZNF502, HOXC11, SLC22A3, GAGE12F, H2AC19, RAD54L, CHD1, PDK3, TMEM79, ZBTB34, PHF13, POLD1, TAF5L, KDM1A, TENT4A, CBX1, RBBP6, ARID4A, ZNF146,
CITED4, KLK6, EHF, ZKSCAN2, PARP2, GLDC, SLC25A4, TSPYL4, CPT1A, NAGA, TENT5A, CDC25A, PYCR2, DNMT3B, SERPINE2, CXCL16, SULT1E1, NR4A1, MIURF, TPBGL, MAGEA9B, S1PR3, PSMD2, SARM1, LSR,
DUSP2, NPC1, FEN1, LCE3D, CFAP300, PRXL2B, CA12, HSPA2, GEMIN5, ACSL1, FANCI, GLB1L2, CEP170, EPHA2, GNB4, ELP2, KTN1, NR4A2, AUNIP, ZNF761, CDC42EP3, ZNF286A, SLC6A6, SLFN11, E2F1,
VRK1, KRT75, CYP2U1, HASPIN, CDC45, SCML2, MTLN, PCNX4, KLHL15, METTL3, CDCA5, PELI2, GNPDA1, ABCB6, ZNF281, DTL, RGMB, HSPA12A, TP53BP2, PDP2, IGF2BP3, PPP1R3B, ZNF518B, NCAPH, REPIN1,
LPCAT1, TNFAIP3, LRATD1, FOXF2, NUP155, EPHX1, BACE2, RTL10, RHOB, MAFK, TLR2, TOPBP1, WDHD1, KRT81, ZNF572, RAI14, ISG20L2, TOP1, EVA1A, RCC2, KLHL23, RRM2, MYLIP, IGFBPL1, HAS3,
CEP78, AATF, GPRIN1, SLC19A1, ZBTB9, LNX1, DGAT2, DLL3, TTC9, IPO9, TFAP2C, COL5A2, MSTO1, ERVMER34-1, NPPC, NEDD9, DDX46, PAPSS2, SLC4A2, ARHGDIB, GPR20, FGFR4, PPFIA1, TRIP13, RPS6KA1,
C5orf63, DDHD1, TXLNA, UHRF1, RO60, RUNDC1, CRY1, SAFB, NCAPG2, SMC4, COQ8A, XPO5, MYO5C, SH3YL1, CHKA, RCC1, ZNF28, RIBC2, HOXA9, SH2D2A, TSPYL2, CEP152, PRC1, FBXO17, GJB6,
CKAP4, SLC25A15, KCNS3, SZRD1, COTL1, EGFL7, GPRASP1, NUDT4, SLC29A1, E2F7, CD24, ZNF845, FNDC10, NUP62, DAPK3, CIPC, CDC20, DPP7, TP53I11, MCM7, GPAT4, PLAGL1, SDF4, ETV3, BLM,
TDRKH, HNRNPU, LYPD6, EFEMP1, SPDL1, NCS1, KCNF1, TGFBI, TTLL12, PLA2G3, GCDH, LRIG1, ANGEL1, GINS4, DDX39B, FZD5, RGCC, MTHFD1, ESCO2, DLX1, BMP6, PLAG1, GBX2, ABCC2, RBM15,
LMF2, ADAM15, MFHAS1, MSH6, CFAP119, GATA6, RRP1B, TRIB1, NNT, FUOM, RTL8B, TSEN54, SIX2, MACIR, SOCS4, TMEM158, HELLS, SLC7A2, N4BP3, PODXL2, PUS1, CDC6, GLYATL2, RRP7A, TRMU,
KIF20A, CRABP2, TGIF1, BLMH, XRCC3, FBXO5, TNFRSF21, USP32, AADAC, HSPH1, LPIN2, CRKL, RAD21, NUDC, KCNK1, FAM53C, HMGA1, LHX2, NKX2-8, SRPX, GAGE12G, HOXB9, SLC20A1, NPDC1, AGMAT,
COA7, SMARCA5, HMGB3, SPTSSB, PKMYT1, WDR82, GPATCH4, IL20RA, PCDH18, CNNM3, NADK, PIM3, EIF3B, DCBLD1, PARP1, TUBB2A, SOX4, POMK, NT5DC2, NAP1L2, TUBB3, KCNJ12, CKB, SGCB, PNN,
CFAP263, MFSD12, MID1IP1, PODXL, REXO4, FBLN2, PTGER2, MYC, MAFG, GRWD1, ELOA, ARSI, ZWINT, KDELR1, ARMCX5, GRB14, PRRX2, HIF1A, CAVIN2, FBLN1, ILRUN, DUSP4, BICDL1, TMEM156, APOE,
CASP8AP2, PPP1R15B, CCDC33, SPINDOC, RASSF10, APOL6, SBNO1, NOLC1, WNT7B, PWWP3B, FOXI3, GAN, IFNLR1, PIM2, ZNF71, ATAD2, ATP13A3, DEDD2, EFHD2, MOCOS, SLC16A2, SPAG5, EXO1, TUBB4B, XK,
UBE3C, PLPP3, EFTUD2, SLCO4A1, GJB3, ZDHHC21, ASPM, NFYA, XRCC2, ENO2, FAM111B, MAPK1IP1L, OVOL1, MAP4K5, HOXC10, KCNK15, TUBA4A, SNRNP70, ZNF559, MLH3, NIPAL4, ATAD3A, LRP3, STEAP4, NHERF2,
GNE, CLU, DDX23, CEP55, COL9A2, USP37, MUC13, SACK1A, MITF, FOXL1, TMEM51, SP9, EPAS1, TOMM40, SUZ12, EPHA4, FAM184A, AP3M2, TESMIN, TENT5B, SLC9A2, SPRTN, SDHA, TRIM11, MUSK,
CDK20, RNPEP, CCDC86, HJURP, RIOX1, GABRQ, SLC39A6, MYBL2, SPRR2A, SLC40A1, TTL, DYRK2, HHEX, LRRC8B, MCOLN2, STING1, RHBDD3, SLC47A1, GLMN, RNPS1, CHCHD10, FOXA1, HORMAD1, MASTL, SPRR1A,
TRPS1, FANCB, SIX4, PRTN3, NWD2, BRF2, DEXI, SMAD4, SESN3, ITGA1, KRT7, TLE1, ALAS1, NPR1, ZNF296, YES1, NKD2, CENPO, SLC41A1, DYRK3, BUB1, CDK5R1, USP48, ROCK2, EN2,
PHETA2, DDIAS, MAP3K21, HOOK2, JOSD1, PWP2, FADS2, C1orf198, HNRNPA0, PON3, CHSY1, NECTIN3, SAV1, FZD2, PKN2, SMCHD1, NSMF, SLC25A25, KPNB1, TIMELESS, MC4R, KIF2C, UNC45A, PUS7, GPRC5A,
SRMS, TINCR, NSUN2, PADI1, CCND1, BRI3BP, KHDC1L, FERMT2, MTARC2, TMEM231, RFWD3, CGAS

Down-regulated or lower (1487):
GATD3 DOCK7 MBD5 ZNF655 SLC13A3 USP28 PGPEP1 ZNF300 TP53INP1 RNF121 SUMF1 C11orf71 MROH7 SCRN3 GRB10 EMP1 HEATR1 VPS13B DNAJC4 MMP28 SLIT2 COL4A6 DBNDD2 ANXA9 APMAP
GNAI2 FKTN FAAH2 ARHGAP19 SEMA3A XYLT1 TMEM250 GGACT GPRC5C LIMCH1 ZNF776 CCND2 F2R DYM VAMP4 ACADSB USP43 CHST11 SORL1 TSNARE1 CUL5 PGM1 HSPA5 TMEM42 INSC
NELL2 OSBPL3 EMB SESN2 CD109 FAM13B STARD10 SETDB2 DENND2C VAPB XPA WNT2B LIMK2 RIPK1 ARHGEF3 NHLRC3 TEF SLURP2 OLFM4 CLEC12A GABRA3 MID2 ARL6IP5 ZNF362 PROC
TUBGCP5 DOCK1 ERMP1 COG8 TACSTD2 ARHGAP42 KDM4B UACA RNF214 SPIDR PHF21A CCER2 TDRD3 AASS TNFRSF6B PABPC1 ATM HSBP1L1 TBC1D5 CNTNAP3B BTN3A3 PTPRK GRAMD1C EPHB2 KHDRBS3
ADCK1 DECR1 HCFC2 ELAPOR2 DHRS12 RSRC1 ZNF140 KRABD4 IL17RC PTCD2 CTIF CSPG4 KIF13A PIGB SFXN3 SDC1 PITPNC1 TRIM6-TRIM34 GRTP1 CYSRT1 PRRG4 KIFAP3 COG4 USP21 SPATS2L
TOX4 CD274 NME7 METAP2 LEMD1 TECPR1 KCNC1 CALM3 NUBPL ZNF438 WARS2 TRPC4AP SMAD2 THBS4 ZNF800 FERRY3 EGFR CEP63 TM4SF19 HYLS1 ATP2C2 C1QTNF3 NHS RPL17-C18orf32 VWA8
FCGBP DARS2 INPP5A DNASE2 BTAF1 CASD1 GLI4 NAGLU SLC25A24 QTMAN SH3BGRL NHERF1 SACK1B WDR11 INPP5F OSMR WDR72 HPS5 CHFR PPM1H H3C7 ARHGAP21 BRD10 CEP192 ATP7B
NDRG1 ADIRF C1RL TCEANC STXBP6 CTTNBP2NL DYRK4 PDZD2 APBB2 CCNB3 TMEM117 UNC50 CFAP47 TCF12 FOXO4 JHY IFIT1 PTPN4 ZNF587B USP49 MVP VPS53 TTR DCAF4L1 PCDHA2
DOP1A DCTN3 ZNF260 TBC1D15 ZMYM2 NMRK1 APH1B FRA10AC1 KIN LAMTOR1 AGTPBP1 VPS45 POLL MFSD11 IL1RAP LONP2 KLHDC8B IMMP2L FBXW8 APP MAGEA2 ASS1 ARFRP1 GLB1 SEMA3C
RAB39A FBXO25 ZNF407 MORN1 NUDT18 YME1L1 SORBS2 PCDHGA4 ARFGEF1 SLC2A9 OS9 SOS2 ANXA8L1 NAXD DDB2 TGIF2 PEX12 EVI5 SCRN2 NOTCH2NLB ADPRHL1 USP25 NOD1 TRIOBP SAXO4
ARFGAP2 ADGRG6 KCNQ5 MAD1L1 AGAP2 SMARCD3 JPH2 DCTN5 SLC39A11 UNC5A FAM120C HSD17B4 PORCN GEMIN8 SNX12 SGPL1 WDR5B POLR3D HEXA ANKRD13A GOLGA1 RSBN1L NEURL1 PCBP4 SAMTOR
MYO1E TBL1X CHST15 SLC25A20 PCCA BOK PRSS16 DMXL1 LRIF1 NEBL ALG10B APPL2 CFAP73 TMX4 EHBP1 TMEM131 TBC1D3D FAF1 RAC2 TBC1D22A FGD6 MVK PRKAR1B DEAF1 CYFIP1
BANK1 CTBS TMPRSS4 CERS4 GAS2L3 MYCBP2 ZRANB3 ETFDH SIRT4 EPB41L2 ARMH3 WASHC3 MFNG MMP16 LRRC27 PPM1L CORO2B ACAD11 WEE2 CTSO ABR DCAKD VPS8 GDAP2 CYB561D1
C1orf210 KCTD18 INTS2 TMEM45A LRRC7 DIAPH2 HINFP CD99L2 FAM171A1 WDR37 BACE1 ITGA3 COG3 KLHL29 RIC1 PCDH15 FBXL17 RAD51D CFAP68 SPIN4 ZFYVE9 ZNF385C SCN8A BCAM CIRBP
HEMK1 KATNIP HLA-F TRAK1 URM1 OPTN C18orf32 LBHD1 NCOA1 EDDM13 ERMAP NEK6 TRMT13 HEPHL1 NCOA2 APLP2 ABTB3 ZNF81 SLC41A3 RABGAP1L PDPR URGCP POU2AF1 ATF7IP2 ERFL
DTD1 EPS8L2 ZNF641 PRKCZ MAGEA4 XRCC4 POT1 TTC14 TMEM232 BBS2 BACH2 MTMR11 SPAM1 DCST2 RASAL2 FIBCD1 TARBP1 PARP11 CSTPP1 NHLRC2 SLC66A3 AXDND1 LYST FOXR2 ARHGEF12
ESRP1 WDR91 ENDOV DIS3L2 ELP4 TRDMT1 ZNF780B WDR13 FCHSD2 ATP9B PARP4 RBM45 CYLD LPP ERC2 FAM149B1 SDCCAG8 NUDCD3 AP2B1 HOXB3 SPMIP4 UST SMIM14 PAFAH2 PRKAG3
MAGEA12 HTR7 SLC25A23 TMEM135 IFT46 SH3GL1 MLH1 PLXDC2 NOP53 RAB17 TANGO6 AVEN MDK CDKN2C ACOT13 RABGAP1 SNX29 JAZF1 SLC37A2 ARHGEF9 LYPD6B MARCHF8 CD248 NDST2 ZSCAN12
PLOD3 KRT15 LETMD1 PRSS51 FANK1 ADAMTS6 VPS9D1 ZNF549 PDPK1 PRKCE IFT80 COL28A1 TEAD1 PGAP3 MPV17 ADAP1 CEP290 PPP2R5B CREG1 ALCAM MCCC1 TMEM33 FAM50B ALDH3B1 VPS28
C2CD5 AKAP9 DMTN STK39 TRIM5 ACYP2 MAPK10 SLC38A5 CTR9 H2AC19 IKZF2 ARHGEF37 BBS9 NUCB2 BORCS6 COL17A1 GPR87 SVIL FAM227B PCDHGA7 UGGT2 ZFP2 RBM47 CTSD KRABD2
GALNT15 THBS3 USP40 MECOM RNF17 DNASE1L3 KIAA0319L IL4R BUB1B-PAK6 VARS2 XRN1 TMEM62 RMND5B RAB3IP ECHDC2 MINDY3 BNC1 EDIL3 RTN2 CCT6B WBP1L SP100 RMDN1 POLK ROGDI
MYOM2 BORCS5 GSTO2 FLOT2 PPFIBP1 STMP1 FBXO32 RNF216 JAG1 ANTXR2 USP6NL UBOX5 BBOX1 USP35 TTC7A ACP3 ADGRA3 ENC1 SLCO3A1 FGFR2 FLVCR1 RALGAPB GSAP PRICKLE1 VPS13C
TTLL3 LIG4 TNNT3 CLIP4 MTNAP1 RSU1 KCTD3 FARS2 ITPR2 RXRA TCTA RWDD3 DOK7 PTPN14 POMGNT1 HADHB C5 TAF9B NLRP2 TMBIM4 TMEM129 HEATR5B CLDN7 TMCC3 AKT3
PPP1R27 NT5M PMP22 KIF16B MON2 OR51B6 MKRN3 RNMT SLC9A8 MMP24 CYBA CYB561A3 ORAI3 ATG10 NBAS N4BP2L2 KLF6 MTUS1 FOXP1 PWWP2B MZF1 SLC25A16 CRPPA STIM2 AVL9
GPATCH11 ARHGAP1 H1-2 GNB1L CPNE2 SPIRE1 PRKCSH PTK6 ADGRV1 ITGA6 RNASEL AFG1L BTRC SNX1 TENM3 MXD4 NDRG3 ATP7A GOLGA8H FER ST3GAL2 ZKSCAN2 SUMF2 RASGEF1A ZNF599
TBCEL CYBRD1 FRYL UMAD1 SMIM7 LRBA CDK19 CCDC91 DLG1 ZNF530 TTC22 CYP2A6 GSN VPS39 METAP1D TOX2 MRE11 PARP9 BORCS7 USP30 CARS1 EXD3 EOGT FAT4 NCKAP5
SCGB2B2 EFHC1 MORC3 IL17RE GOLGA8K LMAN2 TRIM7 NEIL1 ADAT1 ZNF383 PHLDB1 MEIS2 GBP2 H4C15 COQ8B FBXW10B CFAP251 FLOT1 TRIM29 CTBP2 TLR1 FMN1 MGAT4A ZNF708 ZNF19
NAPEPLD GDAP1 ACD CCDC69 ICA1L DNM3 SLC35B4 TUSC1 ALG9 LGALS8 LYRM9 LMBRD2 CDC42EP5 DENND2B GATAD1 PDLIM1 ZNF266 NMT2 TSTD2 RPTOR GRK3 MRRF ADGRF3 FGD4 P3H2
EXT2 VPS26B CTDSPL TWIST1 RAB26 B3GLCT PKP1 POLG2 ENHO UBR3 CLEC2D STIM1 ERCC6L2 SPG11 DSC3 ZMYND11 SNX19 ALG13 AUH MAPKAP1 GLTPD2 SLC38A9 PAFAH1B1 TRANK1 COBL
APBB1IP STARD13 ATG4A RAB27A VPS26C SPPL3 PIK3C2A ANO6 WNT5B CHD9 ACAD10 HHAT MCRIP1 MSRB3 ZFAT PAOX FOCAD CACFD1 INTS15 FTO AGPAT3 TYW1B PYROXD1 DEPTOR TMEM168
HNRNPH1 IFITM3 ZNF518A PARVA CBY2 TCP11L1 TRAPPC9 PRPF18 RIMS3 ATG2B RCAN1 COL5A3 DHFR2 SSBP3 CPED1 MARCHF9 GNL1 SAMD15 LHFPL6 SPATA17 ACTR1B SCNN1A MOGAT1 PIK3IP1 RAB3GAP2
GLDN SCMH1 AK1 H2AC11 TPK1 INTS4 SNAI2 MATN2 CLIP1 CARMIL3 DYNC2H1 TCEA2 RPS6KC1 HRAS CHLSN KCTD15 PRPF38B FBXW4 ESYT2 ASIC1 GALK2 COPB1 DENND11 GAS6 AKAP7
CYB5D2 ATP6V1E2 MYBPC2 MT1E YPEL2 VAV3 CROT ZNF114 SMYD2 SEPTIN6 ZNF33B DKK3 HERPUD1 PRXL2A P4HA2 TBCE TATDN3 SNX21 TBC1D32 TLE5 GATA3 USP47 PIGS GSDME SLC28A3
ZNF532 TGFBR2 FAM78A PRDM5 TRIM4 APPL1 LMBRD1 AK9 MMP14 PCDHGB7 FGF1 TMEM9B PPP2R3A ERCC6 ANKIB1 RIN2 WAS TOLLIP TNNC1 MRI1 TJP1 ADAMTS7 TTC17 CYP1A1 GALNT10
RUSF1 RASA4B ZNF417 PIGZ ZNF623 ZMYM6 H2BC12 TMEM138 LMX1B MACF1 MTIF3 HARBI1 TRAPPC1 ANGEL2 RANBP6 ZNF497 PRSS27 IL10RB MAPK8IP2 RIMS2 ZNF234 CCPG1 SDC4 CCDC7 CILK1
TAPT1 SEL1L KRIT1 NEMP2 SAMHD1 LRRC49 MSH3 RIPOR2 INAFM2 DPYD ATRN KLHDC7A F8 CPEB3 HIBADH NXN PATJ OPHN1 HLCS VANGL1 LOXL4 MYO9A UFL1 BTBD8 FOXL2
MTMR1 CLK4 HACD1 ZNF236 ANKRD28 TKFC PCDHGB4 MSI2 ACP2 HAPLN3 DCPS PARP12 PSD3 HDAC4 UHRF2 ZNF134 CYP2E1 KIDINS220 MPP7 INVS ZSCAN23 ITPKB CALCOCO1 ATG7 FKBP10
CDNF IFT27 CUL2 SLC52A1 WNT10A DENND1A KMT5B HOXB2 PSTPIP2 SEMA3B VTI1A KIAA1217 MYO1D BABAM2 CYP27C1 TAFAZZIN RNF130 MAPK13 DENND5B RPL3 GXYLT2 ZNF248 PPP1R1C NAP1L5 RBL2
LNP1 CC2D2A ALG14 KDM4C HCAR2 SLC7A11 CNNM2 ADD3 ATXN1 ZC4H2 LGR4 SLC31A2 AFAP1 CARS2 CAV2 LAMP2 ALAD CDH15 PPP2R5A FOXN3 ZNF563 SMARCA2 CD3E SRPRA CSAG1
ANKRD12 MAP2K6 TRIP12 RDX TMCO4 TSG101 ST3GAL1 PHKA1 GSDMB MIB2 TMPRSS15 ELMOD1 EDARADD TTC7B OGT SCEL MIMS2 CHID1 TRPM2 SLC9D1 NIPAL2 FRMD4B ANTXR1 TANC2 ZNF224
ZNF514 TMEM67 CTNNBIP1 HIPK3 LONP1 INPP4A AFAP1L2 AKTIP WBP1 C1QTNF4 PFKFB1 AP3B1 VPS41 CTDSP1 XRRA1 PLEKHA7 TCEANC2 ZNF444 SLC25A43 TRNT1 PCIF1 TLN2 SYTL1 VSNL1 PEPD
SULF2 TOM1L2 MLLT10 ACTR3B GNS ACCS MTFR1L ETAA1 NEK1 SPPL2A TP63 DNAJC3 SLCO1B1 PTPRM CIAO3 DZIP3 NRDE2 COPS7A PPP3CB CPPED1 DDX60 EVI5L WAC REPS2 PFKP
FAM114A2 DENND4C PTPRE WWP2 MAGEA6 ZNF25 EML6 B3GALT9 H2BC4 CARMIL1 ARFGEF2 DNAJC28 PMVK TRIM24 NAIP CNTRL TOP6BL PTK2 NTN1 RAPGEF1 RNF112 AGPAT4 ZNF544 CHMP2A ABI1
TGM2 EEIG2 RUFY2 EVL ERV3-1 ALKBH8 TM9SF2 SLC7A5 MEIS3 PARD3 PKIG LGALS12 FMNL3 PMPCB ZNF333 VSIR EYA1 TUSC3 TIRAP AP1G1 ACAD8 DENND4A ERBIN ADAM10 ZNF787
SFMBT2 TXNRD3 SEMA3E TRPV6 PLAU VSIG10 CXXC1 MYOF COG5 PKHD1 CDKN2B KANSL1 CD72 MICU2 SSBP2 AOPEP SERPINB13 PTPRG SYT1 NCOA3 TSPAN4 ARPIN-AP3S2 AP4E1 RGS12 RPL29
GOLGA7B ANK3 DDR1 CUEDC1 STOML1 PPIP5K1 RAB31 C1QL3 LEPROT PXK MED23 SKIC3 SPACA9 RCN1 TP73 BCAS3 NLRX1 TMEM154 SLC35E1 HPX METTL15 RIPK4 RHBDD1 ANKRD31 MAN1A2
MTR DNAJC24 COMMD1 SMARCA1 RNF152 MINDY1 SENP7 AGO4 STARD3NL HSPB1 AJUBA CREBRF SNRPN TMEM248 LARP4B UBXN6 COQ5 UNC13B DCAF17 ITPKC SP8 DCLRE1C NPEPL1 ZMAT3 CUX1
CDKN2A IGFL3 ZNF33A LZTS1 SLC6A11 C2CD2L RNF135 PROS1 AP4B1 TMEM254 PCDHA7 ATOSA CES2 SFTPD EIF3F SLCO1B3 COL4A5 CLPB FIG4 INSR RTP3 FGGY PLEKHM3 NSUN3 FKBP9
ZBTB7C ZNF117 ASB13 CADPS2 TGFB2 BIVM STX11 PRDX2 GMDS POLI LGALS14 SAP30L HFE FBXO9 ADAMTS20 TSPAN9 NEK11 PMEPA1 RAG1 STPG2 MYBPHL RAB30 LAMC2 SPARCL1 THRB
CIMAP1B TMC4 ACTA2 KLK5 ITFG1 EEFSEC TMTC4 CLOCK RBMS3 MAGEA2B TLCD2 CNGA4 PSMG2 C1GALT1C1 ARHGAP26 RSPRY1 ZNF585A SLC30A9 KRT5 DPY19L4 SWT1 TLE2 SMPD1 CPNE8 SBF2
SLC35H1 TMEM218 NR3C1 FRRS1 FRMD4A ITGB8 UCN ABLIM1 MLYCD UVRAG MCTP2 HFM1 BCKDHB DNAJC1 ARCN1 MSRA ADAM22 SLC35A1 FAM120B DIPK1A ASB8 PDSS2 HMBS CCNDBP1 ABI3BP
IARS1 CERS6 TMEM116 MVB12B EDEM2 TMEM163 MAP2K5 POGLUT3 CDKAL1 ZNF862 FAM168A PIBF1 TADA3 SYNGR1 ING4 PIK3C3 FAM234B CNTNAP3 UTRN SIPA1L1 TCAF2 ANOS1 VPS54 CLCN4 GLUL
ERO1B DPH6 SEMA4A KLF12 PHC1 ERCC5 SASH1 SLFN5 KIZ FBH1 P4HTM ZNF580 DDIT4 RNF128 ATF6 DSG3 SHOC1 TMEM175 BLZF1 EXOC6B MBOAT2 SEPSECS PAQR8 COMTD1 VPS36
MACROD1 COBLL1 MTMR14 ZNF512 H2BC5 CASK SEPHS1 TK2 PRMT2 NAPRT POGLUT1 PBX3 ST14 ZNF772 MBTPS2 FANCC DGLUCY GTF2IRD2B OSBPL10 SUCLG2 MICU1 XPNPEP1 TIMM23B TYW1 TMEM178B
ANO10 DIP2C PRKAR2A LNPK CUL4B SNX14 CSAG3 ZNF878 ZHX3 CMC4 NOMO3 PXMP4 CCDC192 ARFIP2 SECISBP2 TMEM127 MXRA7 TMEM40 ALPK1 PEX6 TLL2 IFTAP ENOX2 DENND1C NBPF11
TM7SF2 CDS2 NTNG2 PCBD1 SND1 GALNT14 WDR64 EEF2 VAV2 TIMM10B ZNF404 ZNF75D PHACTR2 TRAF3IP2 CD82 SIAE AIG1 PCDHA3 BCLAF3 ZNF358 PDGFC MAPDA DBNL PRKCA B4GALNT3
DMAC1 PLEKHH1 BET1L RNF13 PMM2 IGSF1 FMO1 FZR1 ATP8B1 SH3RF2 THADA CAMK2N2 GNG4 PDZD9 FYRD1 SARS1 DOCK9 ZNF605 TNFSF10 CLEC16A NUDT12 ATE1 TRIM44 SLC37A3 ZFP62
ST6GALNAC2 COPG2 PHKB PTER TSPAN33 ZNF322 TFCP2L1 PLGRKT SCAPER PARN PRODH MORC4 SCPEP1 TRIML1 NRP1 BTN3A1 CEP128 TTBK2 WDR70 STAU2 EEA1 EPRS1 IFT140 DMRTA1 TAF10
MPPE1 PDCD6IP PLCG2 SH3KBP1 TMEM255A SACK1F HES2 SKAP2 STK24 CTNND1 UBE4A SIL1 IPO8 ACSS1 P2RY2 MFSD6 TAB3 CCNY RASGEF1C CYTH3 DLGAP3 CCDC106 EXOC4 VPS50 SMYD3
FITM2 H2AC6 PGLS KAT2B LANCL2 IGFBP7 TBC1D8 PEDS1 SERGEF PTPN9 NTN4 H6PD

Gene set: GSE229973 3 V 0 CISPLATIN HUMAN
Study: GSE229973
